Organism: Homo sapiens
Source: Enrichr library RummaGEO DrugPerturbations 2025
Set type: genes differentially expressed after treatment with a drug or compound
Resource: https://rummageo.com/

Up-regulated or higher (1575):
IRF1, KHDRBS1, PARP9, SSB, PHLDA3, AP3M2, MAP3K12, DNALI1, PALLD, HSPA9, DDX56, HES2, GFPT1, P4HB, ACTA2, DNASE2, DDX50, RIOK3, COX15, FLNA, PDCD11, VCL, PSEN2, ACTG1, AASDHPPT,
TMEM87A, ISCU, FKBP4, DPYSL4, LIN9, AMACR, HNRNPH2, CERS6, KCNJ3, OS9, LETM1, BICD2, NAGK, DHX34, TUFT1, PYDC1, EIF4G1, WARS1, PRKAR1A, PSMC1, NOMO3, ACOT9, EPM2AIP1, ATP13A3, HMGCR,
FLII, PDCD6IP, MYO1E, SETD6, NADSYN1, RHBDF1, NOP14, TMBIM4, VPS35L, AIFM2, KRTAP5-4, SH2D4A, POLH, MYBBP1A, OXTR, LENG1, MYADM, GRID1, AXL, EXOC3, SEC14L2, INTS7, TNPO3, GSPT2, PREPL,
SCAF8, IMPDH2, HSPA2, PAF1, CD81, VPS16, TUFM, MAGED2, SRP68, LRPAP1, ZC3H7A, PHYH, DNAJB4, SUSD6, DARS1, UBTF, COCH, EIF2S3, PPM1F, FOXP1, OAS1, TLE3, HYOU1, CKAP4, KAT2A,
GTF2E1, USP47, KIF23, SQSTM1, GREM1, SRRT, TRAFD1, HCFC1, CIMIP2A, NMT1, HACD3, CLK3, MORC4, TFRC, FAM111A, NUCB1, ATP6V1C2, COPB2, POM121C, ZFYVE1, CTNND1, PLCG1, RSL1D1, MARVELD2, KIF22,
EEF2, DNMT3A, AATF, HSP90AB1, SMARCA5, TGM2, GRSF1, SLC39A6, SYNCRIP, MARK2, SLC25A3, DPF1, EPHA2, HEPACAM, SLC27A4, CEP164, EXOSC10, PFKP, MIA3, ACTR6, GPC1, KIF20A, METTL5, USP7, EIF3M,
MYORG, UBXN4, DLX6, CRYBG2, ETS2, NKRF, LAMC1, MYO3B, DNASE1, NOC3L, ERC2, GTF3C1, VPS51, TSR1, HARS1, NCBP3, ULBP2, ATP1B3, MRM3, CALR, DHRS7, DDX3X, RBBP7, LEO1, CAMK2G,
FDXR, TMEM87B, NUP107, PERM1, SULF2, COLEC12, KDM4A, ARSL, BRD2, CCDC184, LTA4H, XRCC5, DPF2, BCL9L, DLAT, ZPR1, ALS2CL, CD55, UBIAD1, NPEPL1, CCT6A, SLC28A2, DDX28, VCPIP1, ANKFY1,
PLEKHA3, GATA6, BSG, SAMD11, PYROXD1, LMAN1, DDX20, CLU, PTGDR2, XRCC6, TSLIG3B, MKLN1, SLC25A45, MICA, RIPK1, YARS2, HSDL2, FAF2, IWS1, BMPR1B, SFI1, ZNF260, CDK9, STK17A, ICA1,
SF3B2, ACOX1, CDC23, TYSND1, DNAAF5, NCALD, P4HA2, PSMC2, NUP133, CRAT, APLP2, AIMP1, GCDH, PUSL1, DSTYK, SAMHD1, SCAF4, MRE11, ZBTB8A, RRN3, HNRNPU, CORO1C, PSMA4, NFIB, SRCAP,
EIF3C, TRAF4, PROSER2, FBXL18, ANAPC7, LRIG3, DDX42, NFKB1, SUPT6H, SLC46A1, RTL5, EMC1, ABCF2, DDX24, PDXDC1, GPR108, PUM1, CAPN3, INPPL1, FASTKD2, COPB1, HSPD1, PNPT1, FAM120B, INVS,
PUF60, ABCB7, IPO7, PIGO, TCP11L1, CES2, MCM4, AMOTL2, ALDH7A1, WDR74, HNRNPF, NOMO1, ATAD1, PLS3, UBA6, NCAPG2, SMARCC2, GNS, NASP, LDHB, EFTUD2, FANCI, LTBP3, KDM5C, SLC2A1,
TFIP11, DDX23, IL18BP, PDE4DIP, ACAD8, TMBIM6, ATP2A2, TNPO2, HIPK1, EZR, NPEPPS, CAPN2, XRCC1, PPM1G, SYNRG, FARSB, NUDT17, ESCO2, SLC4A1AP, C6orf89, TRIM21, SON, ADH5, HNRNPM, F11R,
SELENOI, GAPVD1, TAF15, RNF214, PKM, S1PR2, SEC24C, TMEM185B, BCORL1, CEACAM1, MSN, GSE1, LAMB3, DNAJA1, IREB2, NAP1L4, POC5, PCNA, BBS7, KNOP1, SEPTIN8, CDC40, POMT2, SAFB, LMNA,
ADD1, APOL1, RNF19B, RRM1, G3BP1, B4GAT1, ZNF106, WDR46, CDPF1, SF3A3, ACTN1, ST8SIA1, RAD54L, SLC25A17, RLIM, ILF2, TOPORS, CEMIP2, HOXC13, CDC42BPG, C1orf116, FXR1, IMMT, OSBP, TNPO1,
TSPYL1, SUPT5H, SLC30A10, IL17RA, PPM1D, DCTN1, NSDHL, RBM10, MRNIP, MYO6, WDR48, GLS2, SRPK3, RBM28, RARS1, WDR1, MRPL44, TUBB, EIF2S1, FLYWCH1, EIF2B2, CCNK, NDUFAF7, PPFIA1, SCYL3,
LUC7L, OXCT1, ADRM1, NDRG4, SERPINB1, ACTN4, TTI2, ELMO2, ASNS, DLGAP3, TRIM13, INKA2, TACC3, SFSWAP, ACTR10, TNFRSF10B, DYNC1I2, CSTPP1, DDX51, VPS18, ZNFX1, TUBA1A, MFAP1, IGFBP7, ILF3,
GATA2, PPP1R10, POLR3D, NPPC, ZNF326, EMILIN3, SRP54, OGFOD1, TUBB2A, PLEKHG3, PUM3, HDAC1, IGFLR1, WDR36, HNRNPK, SFTPA2, NUP88, PDIA6, GARS1, RBM12, SEC61A1, TRIM5, ANKRD52, SUGP1, CDK11A,
VPS4B, TSEN34, FUBP1, PES1, CCT7, MCMBP, KCNN4, SPOUT1, METTL14, STAG2, DPAGT1, JAK1, CLTC, WDR47, CDK11B, ANK1, CD40, AIFM1, USP36, DDX5, PLXNB2, DHX30, DDIT3, FBXO21, CCN3,
CAPRIN1, IKBIP, PPME1, RPAP1, SYNPO, GUSB, HLA-E, LMAN2, CELF1, RND2, MAT2B, PRMT7, HELZ2, AFG3L2, SERINC1, USP33, LRRC37A3, FDFT1, ABCC5, NPAS3, PDE12, PGK1, UTP4, ANAPC4, REXO2,
NNT, GLE1, DHX36, TPBG, CHAF1B, CSDE1, SLC30A1, EWSR1, FBXO7, SLC52A1, CSTF2T, SLC49A4, SNW1, EIF3B, MRPS5, PRC1, NAA35, VCP, PA2G4, FOXK1, PLOD3, GDI2, EXOSC9, ENO1, TTC13,
ABCD3, EI24, EPHX2, GFM1, LPAR4, CDC42SE1, BRD8, OXA1L, ELF3, PTPRF, RPN2, RNASE7, MIMS2, LMO7, DERL1, SDAD1, MED24, COG4, UBE2O, PRKCD, AP3D1, MYO10, STRIP1, KPNA1, SERPINE2,
NEFL, HCFC2, STOM, VCF1, TMEM161A, CDHR2, SHCBP1, ZNF337, PHLDB3, OAS3, PPIL2, GPRC5A, GGNBP2, AARS1, CSNK2A2, KARS1, GRWD1, PPIL4, GTF2B, RALGAPB, TIGAR, RELL2, GTF2F1, CZIB, SSRP1,
GMIP, NCEH1, CPSF3, ATRIP, CHGA, CSTF2, TENT4B, CORO1B, RBM27, UBQLN2, DTX3L, ZNF462, GORASP1, NCOA4, LACTB, PSME1, TRMT6, DDX1, TRUB2, PPP2R1B, ADAR, UPF1, SYVN1, ICOSLG, NUDCD1,
LDLR, HSPA4L, KLRG2, NPLOC4, CCDC47, HSF2, EIF2B5, DCAF8, BTBD10, PSMC6, GPKOW, PRPF4, SLC26A2, KIF2C, SEZ6L2, CHD3, HEXA, SALL2, CCT8, DNAJB1, ZMYND8, FBXO3, FRMD8, TOP1, SMC1A,
LAMP2, KLC1, IER5, COIL, MAGED1, SFPQ, FBXO38, GREB1, GRIPAP1, CEBPZ, U2AF2, GBA1, ERCC5, CTU1, TNRC18, USP15, NRDC, SYNC, DNAJC5, RIOX1, DBR1, CDIP1, ALDH1A3, CDAN1, URB2,
HSD17B7, TRIM23, HPS5, NOTCH3, RPAP3, IPO5, TAC4, HLA-C, REEP2, NOLC1, NSUN2, PRRG3, PSMD2, ABHD4, EPS8, NCAPG, HTATSF1, PRKCSH, ATP6V1B2, NEUROD2, CNOT2, WTAP, SLC15A3, GSPT1, AP2B1,
TUBA4A, RNF40, DHX37, GGA3, ATP6AP2, SUN2, RPN1, KIFBP, SUPV3L1, SESN2, RBMX2, MEF2D, DRAM1, HLA-DQA1, FASTKD5, SHPK, HADHB, NFXL1, KHSRP, ZNF746, SYNM, DYNC1LI1, PI4KB, CYP51A1, CROT,
LRRC40, HSPA8, HTRA2, CEP250, SLITRK5, LDHA, SCRIB, COASY, MED16, UQCRC2, MEAK7, PCDHGA8, RRP1B, ERCC2, CANX, ALDH5A1, BCLAF1, PERP, PHRF1, NFKB2, CLPX, GPAM, PSMD11, JAG1, AJUBA,
CPSF2, EIF1AD, FTSJ3, CPSF6, DCAF13, MDM2, PDCD7, POLR3A, CPNE1, PRPF40A, GOT2, NFRKB, LLGL1, TOR1A, CHD7, TRIM32, ATP6V1A, SOAT2, HSPA5, RTRAF, TRIM25, DSC3, ZNF121, SNIP1, TSLIG3A,
URB1, SEC31A, SART1, TCP1, ZNF302, GDPGP1, DDX47, NEDD9, STIP1, PIGG, MAT2A, CCT5, PRRC1, PLTP, ZNF324, DDX54, NOP9, GPS1, SNX1, TERF2IP, QSOX1, RBM5, FBXO22, UBL4A, HDAC2,
MDH2, HDGFL2, TDG, FHIP2B, TUBGCP2, GZF1, FAM50A, FUZ, HMGCS1, HSP90AA1, SCGB1D1, MACO1, MFN2, RABGAP1, CENPT, CCNB1, PDHA1, MTHFD1, HMOX2, CDC6, UTP6, TKT, TAF1C, RINT1, TRMT5,
VCAN, BMS1, LTB4R2, TULP3, VPS33A, TTF2, ATIC, HEATR3, MAVS, DHX15, ECM1, PICALM, EFNA2, PTCD3, ATP5F1B, MGME1, PCDHB11, DDX19B, SMARCA1, PRMT5, SQLE, PCYOX1, ZC3H18, THG1L, ESYT2,
GTF2H2C, KDM3A, ZBTB40, BAZ2A, OAT, MMP1, DHX8, MCM10, LSG1, ENC1, RNF149, CCAR2, RTCB, SYPL1, RRM2B, SLC3A2, EHD2, TP53BP2, BAG3, DDX19A, HS1BP3, SDC1, SF3B3, EXT2, CAPN12,
CHRNE, TLN1, PML, RBM26, H4C15, APEH, YTHDF2, GNL2, NEU3, TSLIG3C, MAFF, OXSR1, JUP, HERC5, CSTF1, YBX3, BBC3, CMTR1, BCAR1, HEATR6, SLC39A5, POLR2B, DHX38, KIF3A, PIGT,
NPC1, KLHL9, ELAC2, SAMD12, PEX16, EIF2AK2, COL17A1, ELP3, CTR9, MAP7D3, DLST, POLR1A, DICER1, GPR37L1, WASF2, MLKL, HEXB, REC8, IKBKB, GMPS, PRPF6, GNL1, IGF2R, RPAIN, ANKLE2,
BMP1, PRPF3, LAMP1, PDHB, TCOF1, AHNAK2, IARS2, FOXC1, MTPAP, URGCP, DALRD3, SUPT16H, ALDH1A1, MYO15B, MRPS27, NOL6, AQR, PSG2, PCDH17, FAM43B, GEMIN4, LMNB2, PDIA3, CTC1, GNL3,
CD47, WBP11, PNKD, NBR1, EIF3D, ENPP4, MICALL1, TRMT10C, ESYT1, CUL7, BTG2, NFE2L1, AP1G1, PRKD2, GADD45A, YTHDC1, DPP9, NOP2, VSIR, YME1L1, IFT70A, LRRC41, HPS6, RBM22, FASN,
TSPYL2, NARS1, PYGB, ANKEF1, BTG3, CS, PIP5K1A, CSE1L, DHX9, ZNF207, APAF1, SMU1, ACTR8, NONO, CNNM2, FHIP2A, ACIN1, RRM2, DGKA, GGCX, CAPZA1, SEC24A, CTNNB1, EMC3, CCDC9,
POTEF, KIF7, IPO4, ARSA, AMOTL1, OTUD5, STEAP3, FAM234B, POLR1E, MED14, FGF23, IL27RA, UTP25, CYP4F11, NCBP1, HSP90B1, SART3, LEMD3, YLPM1, SEC24B, NAT8, TTF1, VPS35, DEPDC7, PBXIP1,
RNF111, CD2BP2, XPC, HDLBP, E2F7, CAP1, STAU1, PLRG1, PLD4, RPP40, ANXA6, PPP2R1A, EIF3L, LACC1, SNTB2, THOP1, METTL13, SERTAD1, NOL11, CAVIN2, ABCA1, AP4B1, TRIM26, ARAP3, ZNF622,
PDK3, PRPF8, SLC6A8, EIF2AK4, NPRL2, GTF3C2, MDH1, CAND1, CNDP2, GOLT1A, RUFY2, TBX3, SP100, AKAP11, SNRNP70, EHMT2, SHMT2, NSF, GHITM, PTPN14, PIAS4, CC2D1B, ZNF503, AKAP8, NEDD4L,
CCT3, DNAI3, AARS2, ATL3, SLC27A2, ZNF281, NUFIP1, BRF2, PJA1, KDM5A, HOMER2, ABCG2, UQCRC1, NSUN5, LRRC47, BBS4, RNF20, ITPRIP, NAT10, UBAP2L, SPTY2D1, THRAP3, SPPL2B, COPG1, PSMC4,
CHD8, UBE4A, XPO7, EEF2KMT, CYFIP2, TMEM102, CLUH, CAVIN1, EYA3, RRP12, UBQLN1, ZMPSTE24, RAD21, CHD4, DDX18, PDCD4, ECD, SNX2, EIF2B4, DIAPH1, GSTO2, SESN1, IDH2, LRPPRC, HLA-A,
TGFBRAP1, DHX29, FOSL2, KPNA6, TMEM43, ALDH3A1, CCPG1, SF1, SLU7, USP4, TM7SF2, MRPL49, SPART, HADHA, SPNS2, TAF10, OGA, SLC38A2, GPATCH1, SURF6, SRP72, PRAME, CDC5L, UBA1, LRIG1,
CLSTN1, MCL1, KIAA0825, INTS13, CYFIP1, TKFC, SEMA3B, PLD3, ZACN, SIX1, PLBD2, CCT4, ACO1, GTF3C4, C1QBP, IRF5, MRPS30, CADM1, ZNF579, TIMELESS, RBM25, USP14, CALCOCO1, LGALS3BP, BLM,
NUP85, LYNX1, APEX2, BBS2, ACBD3, ATP1A4, CDT1, RIOK1, C6orf136, PAICS, AP5B1, PGM3, FIP1L1, TRIM27, AP5Z1, PPRC1, KDM1A, SRGAP2B, RBM42, KDM2A, NLRP2, CEP43, PDIA4, HNRNPUL1, LPIN3,
TOMM70, ERMP1, RBBP5, PELO, RUVBL1, MISP, CLINT1, TMED9, DDX3Y, MKRN1, TINCR, TRAP1, GTPBP4, UBA2, GTF3C3, STT3A, SNX33, GLB1, RC3H1, SDE2, CUL4A, SLC1A5, EGFL7, EVPL, TUBB6,
ZFR, TGFBI, RBMS2, RTL10, COQ6, GIT2, DAPK3, PDP2, SMG9, DDRGK1, MOCS3, RANGAP1, TP53I3, TNFRSF10A, CLCC1, FAH, TRMT1L, OGFOD3, IRGQ, NCAPH, STAT3, SRSF6, CXCL14, PITRM1, NSFL1C,
PSMD12, WDR3, DAW1, HSPA13, FEN1, TBC1D2, PWP1, AP2A2, MED12, TBL3, ST13, LDHD, HNRNPR, INCENP, TARS2, SMCR8, SNX22, SHMT1, TM9SF2, HNF1A, MRPS31, SEC14L3, AP1B1, ZSWIM8, SNX18,
HNRNPL, CCDC93, ABCE1, SEC16A, RNASE3, ALAS1, HSD17B4, BRD3, CNOT10, LNPEP, AKAP8L, TRIM56, GPATCH4, GOLGA2, CPT2, TP53BP1, IDH3A, PDZD7, KDM5B, FHL2, PSME4, MTCL2, ZDHHC9, NDUFS2, VIRMA,
TPM2, LARP4, EIF3CL, PHACTR1, NDUFA10, PROCR, PAQR7, USP11, CD44, GLYR1, GLG1, MCM3, EIF4A1, PPFIBP1, PEX6, RABGEF1, NUP93, RAPGEF3, NUP160, CSTF3, MLLT3, GNPDA1, ALDH1B1, LAP3, STMND1,
UBC, ABCF1, SPINT1, P3H3, IPO9, WDR43, STAM, POLR2A, VIM, POLA2, SEC23B, SLC35E4, C1R, ITGA6, PAQR4, HEATR1, RIMBP3B, RDH11, ZNF526, CCT2, TNKS2, ACLY, FKBP15, SDHA, NEFM,
RIN1, APOL2, CIAPIN1, RNF152, APP, ABCA12, TXNRD2, EIF4A3, QSOX2, NOSIP, RECQL5, PARP1, MCM5, ASH2L, EHD1, KCNJ15, PNPLA2, SERPINE1, MRPL30, ARID1A, UNC45A, RASGRP4, VDAC2, NOM1, CNNM3,
PALS1, XPO5, ZRSR2, PRKAR2A, NFKBIE, ELP4, TRANK1, ACTR5, FSCN1, PPP3CA, DDX49, LIMA1, PCDH9, UTP14A, NT5DC3, DDX52, DNAJA2, NUMA1, AHCYL1, KDELR2, HIRIP3, STAT1, G3BP2, SF3B1, COG2,
LUC7L2, PHGDH, EIF3A, CRNKL1, DLEC1, ZNF280A, ALG6, IGF2BP1, TUBGCP5, DBT, SOX11, KPNA4, ATG4B, BTBD9, ALDH9A1, WFS1, NEK9, DYNC1LI2, PCYT1A, SARS1, GLMN, CCDC134, VDR, INA, BCAP31,
PGM2, FOXL2, PSMC3, PLK2, SERPINB8, MYO15A, APOBEC3C, ATF3, DYRK3, INF2, HMG20A, MATR3, IDE, AKAP1, RNASEL, SLC30A6, NXF1, RBM14-RBM4, ZNF687, EXOC1, DELE1, MARCKS, CTNNA1, SLC12A4, PLIN2,
MRI1, SCAF1, CTSV, DEGS1, PSMD5, CPNE3, IST1, SMARCB1, DDX27, FERMT1, MCCC2, UBR7, NUP98, TOP3A, RNPEP, ACTL6A, PPP2R5D, CMBL, HKDC1, NUB1, PRPSAP1, PELP1, LAS1L, SERINC3, LUZP1,
TM9SF4, CTPS1, DARS2, ZNF629, TGFBR1, PCYOX1L, PLXNA1, DAND5, MCAT, KIN, SRRM2, EEF1A1, DSG2, IFIT5, AHR, EDC4, NCAPD3, GEMIN5, THOC5, THNSL1, CEP85, PARP14, RHOBTB2, XRN2, RCL1,
APOBEC3B, SLC36A2, UTP15, TP53, HNRNPUL2, ALDH16A1, SAFB2, PRPF19, TRIP12, TARS1, TP53INP1, PSMD1, TPX2, DYNLT4, GJA1, RETSAT, FOXP3, CDK12, NDUFS1, CTSL, ASAP3, DNAJC7, KRI1, SWAP70, TRIM28,
PSMD4, SRRM1, PFKM, ACSL3, NOMO2, ACSL4, SCD, TOX4, CARS1, WASHC2A, PARD6B, PLAA, ITGB1, CAPN7, LRP10, SLITRK4, CCDC174, KPNA2, ZNF416, WDR12, MINPP1, BAG6, POLR3C, VPS39, DDOST,
COPA, ENGASE, NPTXR, PDPR, NFE2L3, SF3A1, UMPS, HSPH1, SIRT3, SNRNP200, RPUSD2, RRP8, ANXA7, TRIP6, SMTN, UTP3, SACK1H, NLE1, SEC23IP, RIOK2, SMG8, ZNF384, LARP1, ARCN1, SF3B4,
ARFGAP3, HAUS5, WDR75, PCDHGA1, NEIL1, CALCOCO2, GAMT, ARHGEF1, POLR1G, PRNP, NEUROD1, DUSP6, SPAG5, POLGARF, CDC42, CNOT6L, PFKFB2, NDUFA9, MANBA, POGLUT1, ECE1, KLHDC7A, SCO1, EPS8L2, HOMEZ

Down-regulated or lower (932):
RPS16 TBC1D5 SNRPF TPT1 BANF1 ARHGAP21 NIBAN1 PFDN1 PDE3B ZFPM2 KIAA1549L VAMP2 RNASEH1 RHOQ TNFRSF13C CBX3 CSGALNACT1 DNAJC24 MPC2 LNP1 GNG12 PPP2R2C TNIK GLI2 UBE2E1
IGSF11 TRAPPC9 ADAM12 SMIM30 COX6B1 PCNP AP4S1 MRPL57 APBB2 RPS6 RPL32 TBC1D16 ANKRD11 ICAM3 KAZN MMP24 CHST11 GOLGB1 GRK5 ID4 HSBP1 STRIT1 SLMAP CMC2 SBF2
CHURC1 FGFR1 COMMD6 MGLL NPAS2 RGS19 RPL27 CACNA1G VKORC1 PIEZO2 RNASEK NDUFB4 ARL5A BMERB1 AK1 NPIPB5 RPL23A PFN2 RPL9 TSEN15 MAP3K20 SNX24 RPL12 RPS5 TRAF3
KCNG4 FUT8 PTMA C1orf21 BEND6 DNAJC19 PKIB SPDYE1 AHI1 ACP5 RAP1A DEGS2 BLOC1S1 TMSB4X ENTPD1 RPS27 KMT2E PDE7B TRIM44 HDDC2 ASAP1 CCDC144A SERF1A SOCS6 NBDY
MACC1 SOBP H2AC6 CHCHD5 APBA2 SRXN1 CMSS1 CYB5R5 CCDC66 RPS12 PARD3B DTWD2 SMIM15 RPS10-NUDT3 ALDH1L1 PDZD8 PKIG ZCRB1 MRPL13 TMTC3 RPLP2 HDGFL3 RPL17-C18orf32 GABRA3 TMSB10
NEK11 GUCA1ANB-GUCA1A CDC42BPA C11orf71 AGAP9 RPL13A EFCAB13 BOD1 AGAP6 ZBED3 ITFG2 RPS29 PCGF5 KIF3B CSTB MDM4 COA4 MTDH OR4F17 PPP1R14B POTEI XAGE1A RUMY4 VCF2 EXOC4
CAMK2N1 SMAD6 MTFP1 TPD52 MAFG UFM1 STK24 GMCL1 RGS5 MICOS10 CENPF DBN1 OMD APIP EGLN2 XXYLT1 COX20 FAM20B VTI1B EPHA7 FKBP1A POPDC3 CHLSN EIF4G2 ZNF347
H2AZ1 RPS25 SLIRP PEX14 CATSPERG SLC30A9 COA6 PRTFDC1 SCN11A SYNE2 CYP2B6 SLC39A11 ZSCAN5A MGST1 FAM227A ARID1B HIGD1A CFDP1 CYB5A RPL26 RPL34 GASK1A PTGES3 PRG2 VPS13A
DCN USP21 NUTF2 MKI67 NRIP1 VMA21 FILIP1 FTL IL15 OR2M3 MRPL33 WASHC3 LMBR1 RPS15 TCF7L1 ATP5MC1 FYB1 CIB2 C11orf58 EML6 POLD4 FOXN3 EBAG9 TMEM18 PTPRS
GOLGA8A NOP16 FAM133B AGBL5 EIF1AX FYRD1 RPLP1 CABP4 SMIM31 YEATS4 DHRS11 NDUFB8 TAFA5 REX1BD MPL STK32B UBXN2A MEGF9 COA3 FAM107B OARD1 RPS2 CCNY ELOC ZC3H12A
RPL38 MALL RSPO3 ANKRD36B RPL11 UQCRQ RAB10 ITPR2 TOMM7 E2F1 PIF1 FGF12 CMC1 SGCD PTPN4 GOLGA8B PDCD5 NAIP RPL39L TOP6BL STS LRBA COX16 RPS3A CCDC158
DPEP2 SLC22A23 LYRM2 SMIM10L1 SELENOF BBX SLC39A4 TUG1 ZNF33A ATP6V1E2 CSKMT POLR2J2 RBIS TMCC1 CAB39L TP53RK NDUFA3 GCLM RWDD1 MARCHF6 PLCB1 MAB21L3 MRPL11 ENY2 TTC3
PPM1L UBE2K MSRA PMF1-BGLAP REV3L AP1M1 SEC61B RABGAP1L AIDA RPS24 SPA17 ERRFI1 MOSMO STYX GPHN IKZF4 RGPD8 GAS2L3 TIGD7 CARHSP1 SELENOH RGS17 LRRC51 CLCF1 TEAD1
SULT1C4 PDE8A PARD3 GPR85 URM1 GLIS3 SNRPD2 CEP112 PFDN4 CCDC198 FCGR2A ZBED11 MAML3 PFN1 MIXL1 DRC9 ASB13 UQCR10 MLLT10 GTF3A CAMK2B RPL39 FAM81A SERF2 CENPS-CORT
CDKN3 RPL7 RPS6KA5 MRPS33 BOD1L1 ZNF260 SBNO1 EIF1 RPL28 IGF2 SNAP23 HMOX1 CASS4 USP25 PDE4D ASPH CLSTN3 RPS23 RPLP0 SMIM14 NXT1 KIF16B ZNHIT1 ZNF704 CEP290
RPS27A CHL1 NDUFB3 KLK10 LRRIQ1 RBX1 TIMM9 USF3 SNX10 LYSET MAP1LC3B2 NCKAP5 ATF4 SKA2 SCLT1 ARL15 OR2G6 RPL27A GNPNAT1 IL1R1 UBE2R2 CHML MEIS2 SLC25A23 UBE2V2
UBE2D2 ADAMTS12 STX8 H4C15 LSM6 DHRSX PRR13 PTPRA CCDC149 SUB1 YIPF4 NUDT3 RPS15A PDE10A RPS26 DUT SENP2 RBPMS ANKRD36 PBX1 VEZT KRCC1 RPL15 LGALS12 SNAP25
SIVA1 YAF2 CHN1 EPHB2 R3HDM1 PKP4 RPL36 TXN2 ATP5MK ST3GAL5 CENPH RPL35A FMNL2 RMND5B TIMM8B TBC1D22A EIF5AL1 GATD1 PSD3 UQCR11 SPIDR MYO1D KIF20B ARL4A LDLRAD3
MCTP1 NMNAT3 LRRC75A URI1 ESCO1 GINS2 CALM2 ACOT13 CCDC68 RPL35 CMIP HOMER1 EFCAB11 THSD4 PXDN SMIM11 RPL36A FTH1 MSRB3 DYNLL1 COX7C RPL23 R3HDM2 SLCO1B3 LIMCH1
ARHGAP11A JPT1 SNRPG GNG11 GABRB3 MFF RPS21 COMMD1 DPY30 RNF7 HDDC3 NEBL DMD PRR11 RO60 RPS28 SYNPO2 GDE1 NEDD8 ANAPC16 TRA2B ATP5MC3 MID1IP1 YIF1B CTBP2
ARHGAP26 TMA7 MPV17L IMMP2L CACNA2D1 FTO ZZZ3 POLR3G RUMY2 ROBO1 OR10H1 ZNF320 TMEM258 GEMIN7 SEM1 CEP63 CHCHD2 KCNH1 COX7A2L CNTLN CEP128 GON7 ITGB3BP MKKS CCDC91
PRLHR CHCHD3 LGSN POLR2I UBL3 CKS1B AKT3 SLC25A11 UBL5 GCNT4 NACA TMEM218 AREG AK5 UTRN PCLO HMMR DHRS7B ATG10 ITGB1BP1 DIAPH3 SCFD2 UBE2S SLC35F3 CD24
ACYP2 SEC61G LYRM4 BRCC3 CADPS2 LRMDA H2AZ2 VASH2 ATP5IF1 AGAP1 S100A6 ZDHHC14 SLC25A26 BCAT1 MRPL52 ASPM CWC27 TAF1D CHRAC1 RPL30 DTD1 STN1 PTP4A1 DOCK1 BRK1
ERC1 CNOT7 COX17 LMBR1L OAZ1 FARP1 GNAL METTL9 C19orf53 RNF43 KLF6 FBXW10 GULP1 DNPEP FAM120AOS SSR4 RPS8 GNG4 SNRPE TPD52L1 CEP83 GMDS ZNF19 DENR HERC1
DYNC2H1 COX7A2 EREG MIPOL1 GOLGA3 TLN2 RPL18A TF WAC NBEA S100A10 DYM CEP152 EIF4G3 SVBP SLC9D1 SIX3 PDE1C ATP5MF SRGAP2 CEP295 COMMD10 ZNF248 SSU72 SSH1
TRIM2 IFRD1 CENPE RESF1 ATOH8 LAMTOR5 TTLL3 POLR2M THSD7A TMEM167A TIMM10 CD99L2 MMAB RABEP1 BEST1 KCTD1 PTMS CYCS POLR2F CHCHD10 CCNI2 ATP5F1E IGFBP4 PTP4A2 KIAA1143
MZF1 PRELID2 KIAA1191 MBNL1 MAP2K6 ATP5PF INPP4B C11orf98 NKX6-2 RPL31 PRKCA RALGPS2 TMEM14B UMAD1 FBXW10B LIMK1 LMO4 PIGBOS1 TRNP1 DAPK2 CREM HMGA1 PDSS2 RPS11 MXD3
PDXP C8orf33 MTUS1 RANBP1 CACNB4 ALG13 RPS18 GPR63 BOLA3 CIAO2A SAPCD2 RSRC1 RSAD2 ATP5ME CPLX2 HMGN3 INPP5A ARB2A NAV1 DYNLT3 NSRP1 VTI1A GPC6 EXT1 NHP2
JTB TBC1D1 CCDC25 EIF4E FOXM1 ENSA COX5B BAZ2B CCSER2 DCDC2 RBM3 PPP2R5C RPSA2 MGAT5 COX7B ZNF25 AKAP9 RPS17 RPL22L1 PAQR5 SULT1B1 RPS14 TIMM13 TBL1X TMED4
NUCKS1 C12orf75 MPST HINT1 ULK2 MAGI3 COX6C ATOX1 HOXA4 RPL18 EIF4EBP1 CCDC7 H1-0 HSPE1 ATXN1 MAPKAP1 RPL21 BCAS3 UBE2E3 PFDN2 DCLK1 IFT80 UQCC5 MIMS1 VKORC1L1
LSM3 SHANK2 XRCC2 C19orf33 TMTC2 GSDMB LRRCC1 NDUFAF2 GOLGA6L9 KTN1 AARD UBE2E2 ETAA1 COQ4 SHB CCDC24 PLIN4 KATNBL1 TMEM254 PCLAF DCDC1 BCL7B PIN4 NPM1 SCAPER
RNF39 CTIF DEK GRK6 EHBP1 POLR2L LIN28B DBI ARLN BOLA2-SMG1P6 PCBD1 DUS4L TESC GOLGA4 KMT2C DIAPH2 ERH RPS19 TBCA LLPH ARPP19 SLC7A5 CEP15 RSPH1 S100A11
BIRC5 SMN1 LRRC4C TAF2 EEF1B2 TGIF1 RPA3 CNTRL RPS20 SMDT1 NTAN1 C2orf68 HACD2 FAM177A1 ZNF146 DCBLD2 LRTOMT CFAP44 ZNF559 ZNF665 RPL10A GGACT LASP1NB ATP5MJ PKDCC
ELOF1 ID3 UQCRH CCNYL1 LRRC20 LBHD1 RPL37A RPL29 DENND1B GTF2A2 ZRANB3 RPL36AL SERAC1 POLR2K DPH3 LYRM7 HID1 UBE2D3 TRPM7 NDUFA1 CENATAC PPP1R12B SVIP TATDN1 COA5
ARHGAP24 SZRD1 CLIC1 PTPRG SMIM8 TMEM123 UPP1 DDTL TSPO FAM204A CENPA HMGN2 SIAH2 RPL37 TTC19 ARL4C PPP1R9A TMEM170A RPS7 ENOX2 TVP23C-CDRT4 ARID3A TOMM5 RAB31 MPHOSPH9
INMT RTL8C SCMH1 SIPA1L1 RPL22 ATG5 ISCA1 LITAF NT5C1A CCDC146 PRKCE RPS13 H3-3B CLMP HIGD2A AVEN C10orf90 ATG12 USP53 CGGBP1 DMAC1 SMC4 MSI2 CCDC88A PITPNA
SHLD1 UBA52 MRPS21 RPL41 DBF4 CKLF TNFRSF1A TMEM14C METRN KCNQ5 TPM4 PDE6D BNC2 LARGE1 QTMAN PTPRM ZSWIM7 ARMCX5-GPRASP2 DISP1 SYT1 FBXO17 TENM3 BRD10 PLCB4 SUMO2
SUMO1 CCDC18 SUPT3H ID2 TOMM20L SERPING1 HHAT

Gene set: GSE119978,GSE180930 2 V 7 CISPLATIN HUMAN
Study: GSE119978, GSE180930
